angiotensin II 172198 mouse GSE29145 sample 3217
Mus musculus, Enrichr library Drug Perturbations from GEO

Study: GSE29145
Set type: genes differentially expressed after treatment with a drug or compound
Resource: http://www.ncbi.nlm.nih.gov/geo/

Up-regulated or higher (297):
1200015M12Rik, 1200016E24RIK, 1700010N08Rik, 2310002L09Rik, 3930401B19Rik, 4930551O13Rik, 4930557J02Rik, 5730507C01Rik, Abi3bp, Acta1, Adam24, Adam8, Adamts2, Adamts1, Adamtsl3, Adamtsl5, Adgre1, Adtrp, Agmo, Ahnak2, Ak3, Alyreffm10, Ankrd1, Ankrd23, Apoe,
Aspn, AU015247, AU044157, Azin1, B230219N05Rik, B830032F12, BC024139, Bgn, Bmper, C1qa, C1qb, C1qc, C79017, Ca4, Calhm4, Ccdc80, Ccl6, Ccl8, Ccl9, Ccn5, Ccng1, Cd180, Cd38, Cd52, Cd74,
Cdkn1a, Cfap95, Cfh, Chp1, Cilp, Cish, Clcnkb, Clec3b, Clec4a3, Clec4n, Clic1, Clic5, Clu, Cnksr1, Col14a1, Col15a1, Col1a1, Col1a2, Col3a1, Col4a1, Col4a2, Col5a1, Col5a2, Col6a1, Col6a2,
Col6a3, Col8a1, Comp, Coro6, Crip1, Crlf1, Ctag2, Cthrc1, Ctsk, Cxcl14, Cybb, Cyp2j9, Cypt3, Ddit4, Dkk3, Dnajb1, Dsp, Dynll1, E430024C06RIK, Ear12, Ecm1, Ecrg4, Edn3, Efhd2, Errfi1,
Etv5, Fah, Fbln1, Fbn1, Fetub, Fgl2, Fibin, Fkbp5, Frmd5, Frzb, Fstl1, Ftl1, Fut4-ps1, Fv1, Fxyd5, G0s2, Gas1, Gask1b, Gata4, Gdf10, GM19831, Gm2223, Gm3924, Gm5219, Gm6788,
Gm7334, Gm9898, Gorasp2, Gpx1, Gpx3, Gsdme, Gucy1b1, Gxylt2, H2-Aa, H2-Ab1, H2-DMa, H2-Eb1, H3c15, H3c2, Hcn1, Hic1, Hsp90b1, Hspb1, Hspb7, Htra4, Ifi27l2a, Igf1, Igfbp4, Igfbp6, Irf5,
Islr, Itgbl1, Jph2, Jun, Klf2, Kpna3, Lalba, Lgals3, Lgals9, Lhx4, Lman1l, LOC100045796, Lox, Loxl1, Lppos, Ltbp2, Lum, Ly6c1, Ly86, Lypla1, Lyz2, Gck, Mest, Mfap4, Mfap5,
Mgl2, Mgp, Mir142, Mmp2, Mpeg1, Ms4a6c, Msn, Msrb3, Mt2, Mxra8, Myh6, Myh7, Myot, Nppa, Nppb, Ear2, Nron, Nupr1, Oaf, P4ha1, Pamr1, Pcolce, Pcolce2, Pdgfrl, Pdlim3,
Pdlim5, Pfkfb4, Pfkp, Pgam1, Phlda1, Pi16, Pik3r1, Pirt, Pla2g15, Pla2g7, Plekho1, Plvap, Pnma5, Postn, Ppic, Ppp1r3c, Pramel12, Prelp, Prg4, Prnp, Prss23, Cap1, Ptms, Ptn, Qpct,
Rab18, Rbp1, Rcan1, Retnla, Rnase2a, Rnase4, S100a11, S100a4, S100a6, S1pr1, Scn5a, Septin5, Serinc1, Serp1, Serpina3n, Serpinb9b, Serpinf1, Serping1, Serpinh1, Sfrp2, Sgk1, Spp1, Sgpp2, Sh2d4a, Sh3bgrl,
Sh3bgrl3, Slc25a23, Slc25a5, Slc66a3, Sparc, Sparcl1, Sqstm1, Sra1, Steap3, Steap4, Stom, Stpg3, Synpo2l, Tbx20, Tcl1b3, Tfrc, Tgfb2, Tgm2, Tgoln2, Thbs1, Thbs4, Timp1, Timp2, Timp3, Tmem119,
Tmem176b, Tmem35a, Tmem45a, Tnfrsf12a, Tshz3, Tspan2, Tspo, Tssc4, Tubb2a, Tug1, Twsg1, Tyrobp, Ube2g2, Upp1, Uts2, Vcl, Vegfa, Vim, Vps35, Vwf, Ywhaz, Zfp454

Down-regulated or lower (303):
1700023H06Rik, 1810009N02Rik, 2010001K21Rik, 2310007O11Rik, 2310016G11Rik, 2310040G07Rik, 2810021J22Rik, 2900046D03Rik, 4432414F05Rik, 4833417J20Rik, 4833441D16Rik, 5330406M23Rik, 5930436O19Rik, 6030451C04Rik, 9130004J05Rik, 9330159M07Rik, A430102J17Rik, A930041H05Rik, Aasdh, Abhd1, Ablim3, Actr1b, Adam6b, Adck5, Adig,
Afg1l, AI449212, AI645535, AI842136, Akap12, Alas2, Aldh1b1, Alpk3, Amph, Angptl4, Ankrd16, Ano10, Aox1, Appl2, Armh4, Arrdc3, Atg10, Atosa, AW413774, AW493563, B230214O09Rik, B930053N05Rik, Bbs2, BC023105, Bcdin3d,
Bcl2l11, Bcl6, Bex1, Bhlhb9, Birc2, Bpgm, C130015C19, C85445, C8g, Cabcoco1, Card6, Casp8ap2, Casq1, Ccdc159, Ccn1, Cdkn1c, Cenpf, Cep104, Cep72, Ces1d, Chac1, Chd2, Cirbp, Cited2, Clec2d,
Clk1, Cln6, Cmtm8, Cnksr3, Cnmd, Cpsf1, Crebbp, Cry2, Cryz, Csf2, Csta1, Cth, Ctla2b, Cutc, Ahrr, D030056L22Rik, D1Ertd75e, D430033H22Rik, D530037H12Rik, D830026I12Rik, D830036C21Rik, D9Ertd256e, Dbr1, Decr1, Dennd4c,
Dglucy, Dis3, Dnajb14, Dnmt1, Dtwd1, Dusp6, Dut, Ecscr, Efemp1, Egr1, Emilin2, Eml2, Hlf, Ephb1, Ercc3, Evi5, Fbxo32, Flt3l, Fnip1, Fnip2, Gca, Gdpd3, Gemin6, Gls2, Gm14290,
Gm19313, GM19827, Gm2897, Gm3373, Gm5817, Gm7072, Gm7367, Gpat3, Gpatch8, Gpt2, Gramd4, Gsg1l, Hbb-b2, Hdac11, Hecw2, Heg1, Hmgn5, Hook2, Hsbp1l1, Hsd17b8, Hspa2, Htra2, Ifi205, Ifi211, Ifit1bl1,
Igk-V1, Insig1, Irx1, Irx3, Junb, Kbtbd7, Kcnh7, Kcnv2, Kif13a, Klf10, Klf11, Klf15, Klhl2, Klk1b5, Kmt2b, Kpna4, L2hgdh, Lbr, Lce1d, Lipt1, LOC100503793, LOC102639841, Lonrf1, Lrrc45, Lsm14b,
Magea3, Magohb, Marf1, Mbip, Mcat, Mcf2l, Me3, Mettl14, Mlh3, Mpped2, Mpst, Mrpl39, Msh6, Msl2, Myh7b, Mylk4, Naglu, Napepld, Neat1, Nfu1, Nlrx1, Notch1, Npm3-ps1, Nudt1, P3h4,
Pabir2, Pacrgl, Papolg, Pdcd4, Pde7a, Pdk4, Penk, Per1, Pex12, Pfkfb1, Phf21b, Phkg1, Phlpp1, Pik3ca, Pim3, Pkn1, Pla2g5, Pm20d2, Pnck, Podxl2, Ppat, Ppm1h, Ppwd1, Prdm15, Prdm5,
Prmt1, Rab5c, Rasgef1b, Rbak, Rbmxl2, Rdh13, Rit1, Rps4l, Rps6ka1, Rrad, Rtl6, Rwdd2a, S100a8, S100a9, Sec14l5, Selenoo, Serac1, Sgo2a, Shld1, Sirt1, Slc17a7, Slc22a3, Slc25a33, Slc36a2, Slc39a1,
Smco4, Snca, Sncg, Snord47, Socs3, Spata6l, Stard10, Stk11ip, Syde2, Tafa5, Tal1, Tamm41, Tanc1, Tbc1d10c, Tbce, Tcea3, Tcf23, Tent5c, Thoc2l, Timd4, Tmem14a, Tmem181b-ps, Tmem250, Tmprss13, Tmtc4,
Tnxb, Top1mt, Trappc10, Ttn, Txnip, Ube2d-ps, Ube2l6, Ube3d, Ucp3, Unk, Upf3b, Utp20, Vapb, Wnk1, Xlr4c, Yod1, Zbtb18, Zfp110, Zfp119a, Zfp217, Zfp423, Zfp667, Zfp810, Zfp85, Zfp9,
Zfp946, Zhx2, Zscan26
